Set: CPC014 PC3 6H-15-delta prostaglandin j2-10.0
Species: Homo sapiens
Database: Enrichr library LINCS L1000 Chem Pert
Set type: genes differentially expressed after treatment with a drug or compound
Resource: https://clue.io/

Up-regulated or higher (103):
- HADHA (hydroxyacyl-CoA dehydrogenase trifunctional multienzyme complex subunit alpha)
- DICER1 (dicer 1, ribonuclease III)
- HSP90B1 (heat shock protein 90 beta family member 1)
- UBE2C (ubiquitin conjugating enzyme E2 C)
- GGCX (gamma-glutamyl carboxylase)
- BGN (biglycan)
- ASRGL1 (asparaginase and isoaspartyl peptidase 1)
- EDA (ectodysplasin A)
- CCDC91 (coiled-coil domain containing 91)
- DGCR11 (DiGeorge syndrome critical region gene 11)
- PTMA (prothymosin alpha)
- OR10J1 (olfactory receptor family 10 subfamily J member 1)
- MATCAP2 (microtubule associated tyrosine carboxypeptidase 2)
- BSPRY (B-box and SPRY domain containing)
- AMT (aminomethyltransferase)
- GYG2 (glycogenin 2)
- KRT12 (keratin 12)
- BRD3OS (BRD3 opposite strand)
- CCL17 (C-C motif chemokine ligand 17)
- DNAJC9 (DnaJ heat shock protein family (Hsp40) member C9)
- SMC1A (structural maintenance of chromosomes 1A)
- IGHM (immunoglobulin heavy constant mu)
- MELK (maternal embryonic leucine zipper kinase)
- ATF7IP (activating transcription factor 7 interacting protein)
- B3GALT1 (beta-1,3-galactosyltransferase 1)
- DHRS7 (dehydrogenase/reductase 7)
- CALCRL (calcitonin receptor like receptor)
- TBC1D1 (TBC1 domain family member 1)
- CRB1 (crumbs cell polarity complex component 1)
- AURKA (aurora kinase A)
- ADH5 (alcohol dehydrogenase 5 (class III), chi polypeptide)
- ABCA1 (ATP binding cassette subfamily A member 1)
- ITGA6 (integrin subunit alpha 6)
- MAP2K4 (mitogen-activated protein kinase kinase 4)
- VIPAS39 (VPS33B interacting protein, apical-basolateral polarity regulator, spe-39 homolog)
- PHC1 (polyhomeotic homolog 1)
- ITGA5 (integrin subunit alpha 5)
- AGTR2 (angiotensin II receptor type 2)
- CIB2 (calcium and integrin binding family member 2)
- LOXL3 (lysyl oxidase like 3)
- FAM131B (family with sequence similarity 131 member B)
- NREP (neuronal regeneration related protein)
- FOXC2 (forkhead box C2)
- MYO1F (myosin IF)
- AMZ2 (archaelysin family metallopeptidase 2)
- EPOR (erythropoietin receptor)
- TMEM258 (transmembrane protein 258)
- RITA1 (RBPJ interacting and tubulin associated 1)
- NRG1 (neuregulin 1)
- DAP (death associated protein)
- FASTKD1 (FASTK mitochondrial RNA regulator 1)
- ERGIC3 (ERGIC and golgi 3)
- HNF4G (hepatocyte nuclear factor 4 gamma)
- FN1 (fibronectin 1)
- ERLIN1 (ER lipid raft associated 1)
- CDHR1 (cadherin related family member 1)
- ZCCHC24 (zinc finger CCHC-type containing 24)
- DIAPH2-AS1 (DIAPH2 antisense RNA 1)
- POLD4 (DNA polymerase delta 4, accessory subunit)
- ACTL6B (actin like 6B)
- CDKN1A (cyclin dependent kinase inhibitor 1A)
- DTL (denticleless E3 ubiquitin protein ligase adapter)
- TCF12 (transcription factor 12)
- CYP2R1 (cytochrome P450 family 2 subfamily R member 1)
- IGFBP1 (insulin like growth factor binding protein 1)
- CLN3 (CLN3 lysosomal/endosomal transmembrane protein, battenin)
- HOMER2 (homer scaffold protein 2)
- ATG4B (autophagy related 4B cysteine peptidase)
- PTK2B (protein tyrosine kinase 2 beta)
- CCND3 (cyclin D3)
- PPAN (peter pan homolog)
- TM9SF1 (transmembrane 9 superfamily member 1)
- KRT6A (keratin 6A)
- DTNA (dystrobrevin alpha)
- ADAM18 (ADAM metallopeptidase domain 18)
- HSPH1 (heat shock protein family H (Hsp110) member 1)
- KCNK1 (potassium two pore domain channel subfamily K member 1)
- HAVCR1 (hepatitis A virus cellular receptor 1)
- MMP1 (matrix metallopeptidase 1)
- DBP (D-box binding PAR bZIP transcription factor)
- FAM234B (family with sequence similarity 234 member B)
- RFC5 (replication factor C subunit 5)
- COPS8 (COP9 signalosome subunit 8)
- CEP135 (centrosomal protein 135)
- CD74 (CD74 molecule)
- ERG (ETS transcription factor ERG)
- LYRM1 (LYR motif containing 1)
- GNAS (GNAS complex locus)
- COL8A1 (collagen type VIII alpha 1 chain)
- SLC27A3 (solute carrier family 27 member 3)
- SOX11 (SRY-box transcription factor 11)
- AKAP8L (A-kinase anchoring protein 8 like)
- PDIA6 (protein disulfide isomerase family A member 6)
- CD93 (CD93 molecule)
- BBX (BBX high mobility group box domain containing)
- PRB1 (proline rich protein BstNI subfamily 1)
- ALDOB (aldolase, fructose-bisphosphate B)
- GAS2 (growth arrest specific 2)
- ZNF586 (zinc finger protein 586)
- IGFBP2 (insulin like growth factor binding protein 2)
- CD8A (CD8 subunit alpha)
- AGTR1 (angiotensin II receptor type 1)
- PHGDH (phosphoglycerate dehydrogenase)

Down-regulated or lower (81):
MAPKAPK2, UCP3, PRPF18, H4C4, ARHGAP25, OTUB1, AURKA, DLEC1, KCNJ16, DENR, EN2, HDAC6, DKFZP434A062, DDX17, LSM14A, CD33, CTTN, DIRAS3, CARD10, CHN2, H2BC8, UTP25, CLCNKB, INTS3, LSR,
IL22RA1, IL6ST, ACVR1B, TDRD3, TLE6, TMEM230, CCDC33, SIGLEC7, AKT1, NUS1P3, IREB2, APIP, ADM, RECK, BHLHE40, GCLC, DDX3X, BBS10, IDH1, ACSBG1, PHKB, CCL5, PLEKHH3, CPNE6, ATP2C1,
CARMIL1, ENPP1, CCDC40, PDE4DIP, AMACR, GFAP, FAIM, ITIH3, EHMT1, GORASP2, CHIC2, ADK, NOS3, ATP2B1, CCND1, ABCA6, ASMTL, ASMT, LRPAP1, PTPN21, SPAG7, FERMT2, ADD3, CDKN2D, KAT8,
CDC14B, NALF2, ITCH, TP53BP1, ARHGEF4, ASAP2
